# UIMC1

Organism: Homo sapiens
Source: CM4AI KOLF21J CRISPRi Gene Perturbation Atlas, Harmonizome

Up-regulated genes (229):
ABCA7, ABCA9, ACP4, ADAM2, ADGRE3, ADGRF1, AEBP2, AGTR1, AIMP2, ALDH8A1, AMHR2, AMPD1, ANGPTL8, ANKRD34A, APOD, ARID2, ASGR2, ASPG, BDKRB2, C1orf162, C1QL2, C22orf39, C2CD4B, CAPN9, CAPNS2,
CARD9, CASP1, CASQ2, CBLIF, CBX4, CBY2, CCDC154, CCNO, CCR6, CD300LF, CD52, CD6, CDKN2C, CEACAM21, CEP295NL, CFAP141, CFAP45, CFB, CFHR1, CGB3, CLCA1, CNGB1, COG4, COL22A1, COL6A5,
COP1, CPSF4L, CRX, CSNK2A3, CSRP3, CUL4A, CXCL16, CYP1A1, DAZL, DENND1A, DERPC, DPP6, DUSP29, EBLN1, EDDM3B, EFCC1, EOMES, EPGN, ERP44, EVI2A, EZHIP, FAM228A, FGF1, FGF21, FGFBP2,
FHIP1A, FNDC1, FOXC1, FOXE3, FPR1, GATA6, GBP2, GCGR, GCOM1, GFRA1, GJB4, GLYAT, GOLGA7B, GP1BB, GPR33, GPR61, GSTA5, GTF2H2, H1-8, HAND1, HRCT1, ICAM5, IHO1, IL23R, IL31RA,
IL33, KCTD7, KHDC3L, KIAA0753, LAMP5, LGALS4, LOC124903317, LRRC40, LSP1, LY6G6D, MCHR2, MEOX1, MINDY4B, MLC1, MOB1A, MRC1, MROH2A, MS4A5, MTNR1B, MTTP, MUC17, MUCL3, MYH6, NALF1, NATD1,
NETO2, NIPAL4, NLGN1, NSUN6, NT5C1B, OPRL1, OR10G3, OR2A1, OR2A12, OR52N4, OR52P1, OR5A1, OR5H6, OR5P3, P2RX1, PCDHA7, PCDHAC2, PCDHGA1, PCNX2, PFKP, PGA3, PGC, PHOSPHO1, PIAS1, PITX1,
PLCD4, PLVAP, PNLIPRP2, POMT1, POTEI, POU3F2, PPEF2, PRDM1, PRDM9, PRND, PROZ, PSG3, PTGS1, PTPN7, RAET1E, RBBP8NL, RBP4, RDM1, RFTN1, RGL3, RIMBP3C, RNASE1, RNASEL, RNF152, ROM1,
RPSA2, RSPH4A, RSPO1, RXFP2, S100A5, S100G, S100P, SAMD5, SCN2B, SCRT1, SERPINA5, SHISA3, SLC22A13, SLC25A40, SLC28A1, SLC28A3, SLC6A4, SLCO6A1, SMPD3, SPATA13, SPEM2, SPNS2, SPZ1, SUN3, SYCN,
TAF7L, TCERG1L, TCF21, TDO2, TDRD10, TEX38, THBD, THOC7, TIGIT, TLR7, TMEM244, TNFRSF14, TRIM66, TRPV3, TUBA1B, UFSP2, WDFY4, WDR33, WEE2, WFDC8, ZAR1, ZC2HC1B, ZDHHC11, ZIC4, ZNF236,
ZNF404, ZNF653, ZNF658, ZPBP
